Organism: Homo sapiens
Source: Harmonizome dataset Carcinogenome Chemical Perturbation Carcinogenicity Signatures
Set type: small molecule perturbation
Association: gene-small molecule perturbation associations by differential expression of gene following small molecule perturbation
Measurement: gene expression by L1000 assay

Increased expression (157):
NUCB2, MTHFD2, SLC1A4, GLRX, PYCR1, PCK2, GFPT1, EIF4EBP1, SLC35B1, ST3GAL5, CXCL2, PHGDH, DFFA, ASNS, AARS1, WFS1, CHAC1, TRIB3, ATF4, PSAT1, GARS1, SHMT2, RPN1, CARS1, SARS1,
P3H1, NLRP4, HERPUD1, HYOU1, SQSTM1, UGDH, ECH1, AMDHD2, EDEM1, GMPPA, PDIA5, XPOT, PDIA6, LOC128125814, SLC3A2, CALU, DNAJB9, FICD, SIL1, TMED10, TMEM39A, LOC102724560, FYN, PRAF2, CTSL,
HSPA13, GOLGA3, TNIP1, YARS1, CKAP4, CSGALNACT1, MARS1, SLC7A11, TXNRD1, AGR2, RNF187, TXNDC15, GPATCH8, SEC61A1, GADD45A, P4HA2, SLC1A5, PDIA4, P4HB, HSPA5, CEBPG, CXCL3, S100A12, CCPG1, RELB,
MED8, TM9SF2, NARS1, TMEM214, BABAM2, CRELD2, HAX1, WARS1, SEC63, SSR4, RPN2, FAH, DNAJC10, HSP90B1, PIGK, ACTMAP, NFE2L1, SLC2A10, TIMM17B, CXCL14, WIPI1, LYPLA1-TCEA1, USO1, STUB1, CIRBP,
ALG11, VSIG2, GLG1, MYDGF, COLGALT2, GAA, CREB3L2, TM9SF3, ZCCHC8, RABAC1, DDR2, TERF2IP, SLC33A1, OS9, APMAP, UGGT1, IARS1, SLC39A14, UFM1, MANF, HAPLN1, MMP24-AS1-EDEM2, CDK5RAP3, SARAF, IQCB1,
ANKZF1, COPB1, CEP63, ABCG1, SCCPDH, CANX, SSR1, MID1IP1, TXNDC5, HDLBP, CRAT, GORASP2, CPT1B, JTB, GALNT10, MOGS, KIF21B, CNDP2, HSPA9, AKTIP, EMC7, SLC43A1, BHLHE41, YIF1A, DDX10,
AGA, RAP1GAP, TWF2, GBA1, PLA2G4C, FNDC3B, FCGBP

Decreased expression (129):
- ANXA2 (annexin A2)
- HSPB1 (heat shock protein family B (small) member 1)
- TUBB6 (tubulin beta 6 class V)
- PSMB8 (proteasome 20S subunit beta 8)
- DYNLT3 (dynein light chain Tctex-type 3)
- STMN1 (stathmin 1)
- GRWD1 (glutamate rich WD repeat containing 1)
- DCK (deoxycytidine kinase)
- CDC45 (cell division cycle 45)
- DIPK1A (divergent protein kinase domain 1A)
- MSMO1 (methylsterol monooxygenase 1)
- XPNPEP1 (X-prolyl aminopeptidase 1)
- DNAJC15 (DnaJ heat shock protein family (Hsp40) member C15)
- UBE3C (ubiquitin protein ligase E3C)
- CYCS (cytochrome c, somatic)
- S100A4 (S100 calcium binding protein A4)
- BACE2 (beta-secretase 2)
- INPP4B (inositol polyphosphate-4-phosphatase type II B)
- ATG3 (autophagy related 3)
- DNTTIP2 (deoxynucleotidyltransferase terminal interacting protein 2)
- ADRB2 (adrenoceptor beta 2)
- GTF2A2 (general transcription factor IIA subunit 2)
- HMGCS1 (3-hydroxy-3-methylglutaryl-CoA synthase 1)
- NSDHL (NAD(P) dependent 3-beta-hydroxysteroid dehydrogenase NSDHL)
- HMGCR (3-hydroxy-3-methylglutaryl-CoA reductase)
- SYTL2 (synaptotagmin like 2)
- DFFB (DNA fragmentation factor subunit beta)
- TUBB4B (tubulin beta 4B class IVb)
- TRIP13 (thyroid hormone receptor interactor 13)
- NLRP2B (NLR family pyrin domain containing 2B)
- MRPL12 (mitochondrial ribosomal protein L12)
- MYD88 (MYD88 innate immune signal transduction adaptor)
- CPNE3 (copine 3)
- CHODL (chondrolectin)
- C1QBP (complement C1q binding protein)
- IL18 (interleukin 18)
- BID (BH3 interacting domain death agonist)
- MAD2L1 (mitotic arrest deficient 2 like 1)
- ELOVL6 (ELOVL fatty acid elongase 6)
- ESRP2 (epithelial splicing regulatory protein 2)
- MYBL2 (MYB proto-oncogene like 2)
- PSRC1 (proline and serine rich coiled-coil 1)
- EGLN2 (egl-9 family hypoxia inducible factor 2)
- VDAC3 (voltage dependent anion channel 3)
- ZNF274 (zinc finger protein 274)
- PLSCR1 (phospholipid scramblase 1)
- GTPBP8 (GTP binding protein 8)
- YWHAH (tyrosine 3-monooxygenase/tryptophan 5-monooxygenase activation protein eta)
- ITGAE (integrin subunit alpha E)
- CCT2 (chaperonin containing TCP1 subunit 2)
- ZNF35 (zinc finger protein 35)
- CRYZ (crystallin zeta)
- CCDC6 (coiled-coil domain containing 6)
- UQCR10 (ubiquinol-cytochrome c reductase, complex III subunit X)
- HDAC2 (histone deacetylase 2)
- SMNDC1 (survival motor neuron domain containing 1)
- SRSF3 (serine and arginine rich splicing factor 3)
- MACF1 (microtubule actin crosslinking factor 1)
- HOXC4 (homeobox C4)
- HNRNPF (heterogeneous nuclear ribonucleoprotein F)
- HAT1 (histone acetyltransferase 1)
- YAP1 (Yes1 associated transcriptional regulator)
- COMMD8 (COMM domain containing 8)
- PRR15L (proline rich 15 like)
- RPA3 (replication protein A3)
- TWF1 (twinfilin actin binding protein 1)
- SGMS1 (sphingomyelin synthase 1)
- BASP1 (brain abundant membrane attached signal protein 1)
- RPS6KA4 (ribosomal protein S6 kinase A4)
- GMNN (geminin DNA replication inhibitor)
- PNRC2 (proline rich nuclear receptor coactivator 2)
- SS18L2 (SS18 like 2)
- ADI1 (acireductone dioxygenase 1)
- EPCAM (epithelial cell adhesion molecule)
- SDHAF3 (succinate dehydrogenase complex assembly factor 3)
- PGAM4 (phosphoglycerate mutase family member 4)
- ALDOC (aldolase, fructose-bisphosphate C)
- SLC25A10 (solute carrier family 25 member 10)
- REEP1 (receptor accessory protein 1)
- HLA-F (major histocompatibility complex, class I, F)
- TAGLN2 (transgelin 2)
- BATF3 (basic leucine zipper ATF-like transcription factor 3)
- GADD45B (growth arrest and DNA damage inducible beta)
- PPP2R1A (protein phosphatase 2 scaffold subunit Aalpha)
- VGLL3 (vestigial like family member 3)
- MYCBP (MYC binding protein)
- MCM3 (minichromosome maintenance complex component 3)
- HSPBP1 (HSPA (Hsp70) binding protein 1)
- HERC6 (HECT and RLD domain containing E3 ubiquitin protein ligase family member 6)
- ACTR3B (actin related protein 3B)
- HMGN4 (high mobility group nucleosomal binding domain 4)
- SETMAR (SET and mariner transposase domain methyltransferase)
- PAFAH1B3 (platelet activating factor acetylhydrolase 1b catalytic subunit 3)
- TMEM14A (transmembrane protein 14A)
- CISD1 (CDGSH iron sulfur domain 1)
- ZNF134 (zinc finger protein 134)
- HMGN1 (high mobility group nucleosome binding domain 1)
- MARCO (macrophage receptor with collagenous structure)
- CYB5B (cytochrome b5 type B)
- FEN1 (flap structure-specific endonuclease 1)
- RACGAP1 (Rac GTPase activating protein 1)
- OIP5 (Opa interacting protein 5)
- GPRC5A (G protein-coupled receptor class C group 5 member A)
- CPB1 (carboxypeptidase B1)
- NUTF2 (nuclear transport factor 2)
- PRPF4 (pre-mRNA splicing tri-snRNP complex factor PRPF4)
- ALDH1B1 (aldehyde dehydrogenase 1 family member B1)
- TOMM22 (translocase of outer mitochondrial membrane 22)
- TSPAN6 (tetraspanin 6)
- MRPL44 (mitochondrial ribosomal protein L44)
- SDHB (succinate dehydrogenase complex iron sulfur subunit B)
- MED17 (mediator complex subunit 17)
- CALM2 (calmodulin 2)
- UBL5 (ubiquitin like 5)
- NSMCE4A (NSE4A component of SMC5/6 complex)
- RTL10 (retrotransposon Gag like 10)
- RAD21 (RAD21 cohesin complex component)
- POLR2H (RNA polymerase II, I and III subunit H)
- TAF11 (TATA-box binding protein associated factor 11)
- UFD1 (ubiquitin recognition factor in ER associated degradation 1)
- HYAL2 (hyaluronidase 2)
- TMSB10 (thymosin beta 10)
- PGCKA1 (PDCD10 and GCKIII kinases associated 1)
- TFCP2L1 (transcription factor CP2 like 1)
- PADI3 (peptidyl arginine deiminase 3)
- FRK (fyn related Src family tyrosine kinase)
- HMGB3 (high mobility group box 3)
- SUMO4 (small ubiquitin like modifier 4)
- RASSF7 (Ras association domain family member 7)

Gene set: CRCGN017_MCF10A.TP53.M_24H:L21
cyclosporin-a 10.87 um perturbation at 24 h in MCF10A.TP53.M (Carcinogenome)
